PIK3CD
Homo sapiens, Enrichr library LINCS L1000 CRISPR KO Consensus Sigs

Set type: genes differentially expressed after knockdown, knockout, mutation or overexpression of the named gene
Resource: https://maayanlab.cloud/sigcom-lincs/#/Download

Up-regulated or higher (246):
ABAT, ABCC3, ABL1, ACADVL, ADA2, ADCY9, ADRB2, AMPD2, ATF5, BABAM2, BASP1, BCHE, BCL2L1, BTG2, BTN3A2, C1R, C1S, CAPRIN2, CCL19, CCL5, CD3D, CD3E, CD79A, CD81, CD93,
CDC20, CDC25B, CDH17, CHD8, CHGB, CHMP4A, COCH, COL4A3, COL9A2, COPS7A, CPS1, CRABP1, CRISPLD2, CSGALNACT1, CSRP1, CST3, CTPS1, CTSB, CTSE, CXCL13, CXCL5, CXCR4, DCAF11, DDB2, DDIT4,
DIPK1A, DLK1, EIF1AY, EIF4B, EMP3, ENTPD4, EPHB2, FANCL, FAXDC2, FKBP10, FKBP11, FKBP9, FOSB, FOSL2, FUCA1, GALNT10, GJA1, GNA11, GPD1L, GPM6B, GPRASP1, GPRC5B, GPX7, GRIA2, GRWD1,
GSDME, GTPBP1, HDLBP, HERPUD1, HGSNAT, HLF, HMGCS1, HSPB1, ICAM2, IGFBP4, IGFBP5, IGFBP6, IL2RG, IMPDH2, INTS3, IRS2, ITGA3, ITGAV, JADE1, JCHAIN, KANK2, KCNJ16, KDM5D, KHSRP, KLF9,
LAMB1, LCK, LGALS3BP, LONP2, MAF, MAGED1, MAOA, MAOB, MAP4K4, MAVS, MAZ, MICAL1, MINK1, MT1E, MT1F, MT1G, MT1H, MT1HL1, MT1M, MT1X, MT2A, MTMR11, MYT1L, MZB1, NANS,
NAV2, NBAS, NBL1, NDRG3, NEFH, NEFM, NF2, NFAT5, NID1, NMNAT2, NPY, NUCB1, NUCKS1, OLFM4, PBX1, PDE10A, PDE8B, PEF1, PEG10, PEG3, PER1, PHLPP1, PIP5K1B, PLCB3, PLCB4,
PLEKHA5, PLIN2, PNMA2, PNMA8A, POU2AF1, PRKCA, PRKCQ, PRUNE2, PTCH1, PTPRA, PTPRCAP, PYGB, RBKS, RCN1, RELB, RETREG3, RHOB, RNF144A, RNF167, RPS4Y1, RRBP1, SCG5, SCMH1, SCN3A, SERPINA1,
SERPINE2, SETBP1, SF3A1, SF3A3, SFRP1, SH3GL2, SIDT2, SLC22A3, SLC24A3, SLC26A2, SLC39A14, SLC39A4, SLCO1B3, SMAD2, SMARCD2, SMTN, SNAP25, SND1, SOBP, SOCS1, SPOCK1, SPOCK2, SPRED2, SRPX, SSBP2,
STK32B, STXBP2, SYNE1, SYT1, TAPBP, TATDN2, TBC1D4, TBL1X, TFPI2, TGFB1I1, TGFBI, TGM2, TIMP4, TLE4, TM9SF3, TNFAIP3, TNFRSF10B, TNFSF13, TNIK, TNS1, TNS3, TRIM28, TSPAN4, TSPAN7, TSPYL2,
TSPYL5, TTI1, TUBB2B, TXLNA, TYMS, UBR4, WDR13, WDR45, WDR7, WT1, WWOX, WWP2, XPNPEP1, XPO7, YLPM1, ZBTB16, ZBTB38, ZC3H4, ZFP36, ZFP36L2, ZNF91

Down-regulated or lower (241):
ACOT13, ADH1B, ADIPOQ, ADM, ADO, ALDH3A2, ANXA1, ANXA3, APOE, ARMC1, ASF1A, ASNS, ASNSD1, ASPN, ATF3, ATP5F1C, ATP5MG, ATP6V1C1, ATP6V1G1, B3GNT2, BHLHE41, CA2, CALD1, CALML3, CALML5,
CAPZA2, CASP4, CCN1, CCN2, CD36, CD48, CD55, CDS1, CEBPA, CELSR1, CFAP20, CGRRF1, CHAC1, CHI3L1, CHMP5, CLDND1, CLEC2B, CLIC5, CNIH4, COL10A1, COL1A2, COL3A1, COMMD10, COMMD8, COMP,
COX7A2, COXFA4, CREB1, CREG1, CRIP2, CRYZ, CSGALNACT2, CSRP2, CST6, CSTA, CSTB, CXADR, CXCL14, CXCL8, CYB5R4, CYP4B1, DCK, DEFB1, DNAJC15, DUSP11, EDN1, EEF1E1, EGR2, EIF4G1, ELF3,
ELOC, EMP1, ENY2, ERBIN, ESRP1, EVI2A, F2RL1, FABP4, FABP5, FBXL12, FDX1, FOLR1, FOXC1, FOXG1, FST, FZD6, G0S2, GALNT3, GGH, GLRX, GLRX3, GLT8D2, GPM6A, GPR37, GREM1,
GTF2A2, HAT1, HBB, HEBP2, HIGD1A, HINT1, HK2, HOXB7, HOXC6, HSBP1, HSP90AA1, HSPA4, HSPE1, IFT57, IGF2BP3, IMPA1, INHBB, ITGA6, KLHL7, KLK6, KLK7, KRT13, KRT19, KRT23, LAMTOR3,
LIMCH1, LIPA, LOXL1, LRRC15, LSM5, LY96, LYN, LYPLA1, MAD2L1, MAP7, MAPK6, MDFIC, MECOM, METTL5, MMP10, MNAT1, MOB4, MPC2, MPZL2, MRPS28, MTX2, MYO1B, NCK1, NDUFB5, NDUFB6,
NDUFS4, NRBF2, NUDT9, PAPSS1, PAWR, PCSK6, PERP, PKP2, PLAAT3, PLAU, PLEKHF2, PLIN1, PLPP2, PODXL, POLR2K, PPA1, PSMA1, PSMA3, PSMA6, PSMA7, PSMD10, PTN, PTS, RAB25, RAB4A,
RAB9A, RAD51AP1, RBP4, RCN2, RGCC, RIDA, RNASE1, RNFT1, RPA3, RSL24D1, RTN2, S100A10, S100A2, S100A8, S100A9, SAR1B, SC5D, SCARB2, SCGB2A1, SDC2, SERPINA5, SGK1, SKAP2, SLC1A3, SLC38A2,
SLC38A6, SLPI, SMPDL3A, SPATS2L, SPINK1, SPON1, SPP1, SPRR3, SRP14, SRSF10, SST, ST14, STK17A, STX3, STX7, TACSTD2, TAF9, TAGLN2, TBCA, TFDP1, TFRC, TIMM8B, TM2D1, TM7SF2, TMEM126B,
TMEM14A, TMEM70, TMPRSS3, TMPRSS4, TMSB15A, TOB1, TPD52, TRAM1, TSPAN1, TSPAN6, TXN, TYROBP, WLS, WSB1, YTHDF1, ZNF395
